Irinotecan (hydrochloride)_HS-578T
Homo sapiens, Harmonizome dataset Tahoe Therapeutics Tahoe 100M Perturbation Atlas

Irinotecan (hydrochloride) perturbation in HS-578T cell line (Tahoe Therapeutics)

Set type: drug perturbation
Association: gene-drug perturbation associations by differential expression of gene following drug perturbation
Measurement: gene expression by RNA-seq

Increased expression (100):
- COL6A3 (collagen type VI alpha 3 chain)
- ITGA5 (integrin subunit alpha 5)
- MYH9 (myosin heavy chain 9)
- SERPINE1 (serpin family E member 1)
- COL1A2 (collagen type I alpha 2 chain)
- TIMP3 (TIMP metallopeptidase inhibitor 3)
- PSD3 (pleckstrin and Sec7 domain containing 3)
- ATP13A3 (ATPase 13A3)
- KCNMA1 (potassium calcium-activated channel subfamily M alpha 1)
- VEGFA (vascular endothelial growth factor A)
- TPM4 (tropomyosin 4)
- ACTG1 (actin gamma 1)
- FN1 (fibronectin 1)
- ANKRD11 (ankyrin repeat domain 11)
- EIF1 (eukaryotic translation initiation factor 1)
- LOXL2 (lysyl oxidase like 2)
- SMAD3 (SMAD family member 3)
- GOLGA4 (golgin A4)
- PLEC (plectin)
- HLA-B (major histocompatibility complex, class I, B)
- SPOCK1 (SPARC (osteonectin), cwcv and kazal like domains proteoglycan 1)
- TTC3 (tetratricopeptide repeat domain 3)
- HLA-A (major histocompatibility complex, class I, A)
- DPYSL2 (dihydropyrimidinase like 2)
- HSPA8 (heat shock protein family A (Hsp70) member 8)
- COL3A1 (collagen type III alpha 1 chain)
- SLC6A6 (solute carrier family 6 member 6)
- ADM (adrenomedullin)
- NPM1 (nucleophosmin 1)
- ENO1 (enolase 1)
- IGFBP7 (insulin like growth factor binding protein 7)
- CAVIN1 (caveolae associated protein 1)
- CALR (calreticulin)
- LDHA (lactate dehydrogenase A)
- TMSB4X (thymosin beta 4 X-linked)
- SLC5A3 (solute carrier family 5 member 3)
- EEF2 (eukaryotic translation elongation factor 2)
- BNIP3L (BCL2 interacting protein 3 like)
- RPS3 (ribosomal protein S3)
- ZBTB20 (zinc finger and BTB domain containing 20)
- TRIO (trio Rho guanine nucleotide exchange factor)
- SEC61A1 (SEC61 translocon subunit alpha 1)
- SRRM2 (serine/arginine repetitive matrix 2)
- CMIP (c-Maf inducing protein)
- RPS6 (ribosomal protein S6)
- RPL30 (ribosomal protein L30)
- RPL11 (ribosomal protein L11)
- RPS12 (ribosomal protein S12)
- ZNF148 (zinc finger protein 148)
- SHB (SH2 domain containing adaptor protein B)
- FLNA (filamin A)
- PRUNE2 (prune homolog 2 with BCH domain)
- HIVEP2 (HIVEP zinc finger 2)
- LPP (LIM domain containing preferred translocation partner in lipoma)
- CAMTA1 (calmodulin binding transcription activator 1)
- PRRC2C (proline rich coiled-coil 2C)
- SPARC (secreted protein acidic and cysteine rich)
- RPL7 (ribosomal protein L7)
- RERE (arginine-glutamic acid dipeptide repeats)
- FMNL2 (formin like 2)
- COL1A1 (collagen type I alpha 1 chain)
- HNRNPA1 (heterogeneous nuclear ribonucleoprotein A1)
- MATR3 (matrin 3)
- JARID2 (jumonji and AT-rich interaction domain containing 2)
- RACK1 (receptor for activated C kinase 1)
- TGFBI (transforming growth factor beta induced)
- APP (amyloid beta precursor protein)
- INSIG1 (insulin induced gene 1)
- LUC7L3 (LUC7 like 3 pre-mRNA splicing factor)
- P4HB (prolyl 4-hydroxylase subunit beta)
- SDC2 (syndecan 2)
- TNKS (tankyrase)
- DIP2C (DIP2 acetate--CoA ligase C (putative))
- CNBP (CCHC-type zinc finger nucleic acid binding protein)
- MMAB (metabolism of cobalamin associated B)
- TRAM2 (translocation associated membrane protein 2)
- GANAB (glucosidase II alpha subunit)
- ZMIZ1 (zinc finger MIZ-type containing 1)
- PDIA5 (protein disulfide isomerase family A member 5)
- RBFOX2 (RNA binding fox-1 homolog 2)
- EDIL3 (EGF like and discoidin domains 3)
- RPS20 (ribosomal protein S20)
- RNF145 (ring finger protein 145)
- NFE2L1 (NFE2 like bZIP transcription factor 1)
- OGA (O-GlcNAcase)
- RPN1 (ribophorin I)
- RPL23 (ribosomal protein L23)
- TMF1 (TATA element modulatory factor 1)
- PTK2 (protein tyrosine kinase 2)
- COPA (coat protein complex I subunit alpha)
- PDIA6 (protein disulfide isomerase family A member 6)
- ZNF292 (zinc finger protein 292)
- RPL13A (ribosomal protein L13a)
- DOCK5 (dedicator of cytokinesis 5)
- RPL37A (ribosomal protein L37a)
- AVL9 (AVL9 cell migration associated)
- SCD (stearoyl-CoA desaturase)
- CA12 (carbonic anhydrase 12)
- RPS8 (ribosomal protein S8)
- ITCH (itchy E3 ubiquitin protein ligase)

Decreased expression (100):
HSPA5, IER3, CD44, GAPDH, CDH13, PLOD2, MT2A, TFPI, LOX, HSP90B1, RBMS3, IGFBP3, FNDC3B, CXCL8, MARCKS, HMGA2, DST, HDAC9, NKAIN3, VIM, DCBLD2, PARP14, WWTR1, CNTN5, H1-0,
CALM1, GLIS3, ITGA2, STAT1, ELL2, SLC39A14, SOD2, NALF1, SEMA5A, COL5A1, FTH1, ADAMTS6, PNRC1, MAML2, NABP1, MT1X, CCND1, PPP3CC, EGR1, ZFPM2, ABL2, RUNX1, FTL, CLIC4, ECE1,
F3, HMGA1, PAPPA, ERO1A, ABI3BP, PDE4D, HILPDA, USP34, EPHB1, IL6ST, TSC22D2, RHEB, ADAM12, ANLN, INHBA, ASCC3, ZSWIM6, TAPBP, QKI, GLIPR1, UBE2E2, S100A10, PPFIBP1, ALCAM, COL8A1,
CDH2, ZFP36L1, PHLDA1, ZNF207, PTMA, NAV3, MAP4K4, NLRP1, ITGAV, INTS6, ABCA1, SP100, HMGB1, BRAF, UBC, IRF2BP2, RAB7A, SEMA3C, LRRC49, MX2, SUPT3H, IFIH1, FRMD4A, FBXO11, TM4SF1
